# AF-06-ME04_10uM

Organism: Homo sapiens
Source: Harmonizome dataset NIBR DRUG-seq U2OS MoA Box Gene Expression Profiles
Set type: drug perturbation
Association: gene-drug perturbation associations by differential expression of gene following drug perturbation
Measurement: gene expression by RNA-seq

Dose=10uM, Tecalcet, Calcium-Sensing Receptor (CaSR) Agonists targeting CASR (Novartis, 158797)

Increased expression (1):
RPL28

Link: https://pubchem.ncbi.nlm.nih.gov/compound/158797
